Gene set: cinoxacin-6257
Species: Homo sapiens
Database: Harmonizome dataset CMAP Signatures of Differentially Expressed Genes for Small Molecules
Set type: small molecule perturbation
Association: gene-small molecule associations by differential expression of gene following small molecule perturbation
Measurement: gene expression by microarray

Increased expression (99):
ADCY6 ADH7 ADTRP ARSB ASIC1 ATP2B4 B3GNT4 BAIAP3 BRCA1 CABIN1 CAMK4 CHAC1 CLCN7 CLDN10 COL1A1 COL6A1 CRELD1 CTDP1 CYP4B1 CYTH1 DAG1 DNAL4 ELK1 ENTREP1 EPHB3
FAM149B1 FCAR FGFR1 FKBP8 GIT2 GJA9 GOSR1 GRIK5 HBS1L HFE IFI6 IFIT1 IFIT5 IFITM1 IL6ST IRF1 IRF5 IRF9 ISG15 KATNB1 KREMEN2 LAMP3 LILRB3 LMAN1 LMBR1L
LPIN2 MANBA MAP2K2 MAPK13 MDM2 MLF1 NCBP1 NDRG2 NEUROD4 NUMA1 OAS1 OASL PATZ1 PIP4K2B PLA2G6 PLSCR3 POLQ PPT2 PRR4 RETREG1 RUNX1 SFXN3 SGCD SH2B3 SHANK2
SIGLEC6 SLC35A2 SMPD2 SMTN SNCA SNN SPPL2B STS SUGP1 SUPT6H TNK2 TOM1 TSPAN9 TTC28 TUT4 TWF1 USB1 USP19 WAS WDR25 WNT6 XPNPEP3 ZNF423 ZNF862

Decreased expression (96):
- IMPACT (impact RWD domain protein)
- ZNF318 (zinc finger protein 318)
- MYH9 (myosin heavy chain 9)
- ULBP2 (UL16 binding protein 2)
- GID4 (GID complex subunit 4 homolog)
- FLRT3 (fibronectin leucine rich transmembrane protein 3)
- PSKH1 (protein serine kinase H1)
- ERN2 (endoplasmic reticulum to nucleus signaling 2)
- GDAP1 (ganglioside induced differentiation associated protein 1)
- TRIP10 (thyroid hormone receptor interactor 10)
- DHRS3 (dehydrogenase/reductase 3)
- IMPDH1 (inosine monophosphate dehydrogenase 1)
- THNSL1 (threonine synthase like 1)
- ATF7IP2 (activating transcription factor 7 interacting protein 2)
- RNF25 (ring finger protein 25)
- CAPN5 (calpain 5)
- INO80D (INO80 complex subunit D)
- MTNAP1 (mitochondrial nucleoid associated protein 1)
- IFT81 (intraflagellar transport 81)
- CDR2L (cerebellar degeneration related protein 2 like)
- ECHDC3 (enoyl-CoA hydratase domain containing 3)
- GLB1L2 (galactosidase beta 1 like 2)
- CCDC15 (coiled-coil domain containing 15)
- NSD1 (nuclear receptor binding SET domain protein 1)
- FCHSD2 (FCH and double SH3 domains 2)
- TSPAN5 (tetraspanin 5)
- FZD4 (frizzled class receptor 4)
- QTRT1 (queuine tRNA-ribosyltransferase catalytic subunit 1)
- TMOD3 (tropomodulin 3)
- DDIT3 (DNA damage inducible transcript 3)
- QTRT2 (queuine tRNA-ribosyltransferase accessory subunit 2)
- ZNF492 (zinc finger protein 492)
- LYPD1 (LY6/PLAUR domain containing 1)
- TRAPPC6A (trafficking protein particle complex subunit 6A)
- IL12RB1 (interleukin 12 receptor subunit beta 1)
- POMT2 (protein O-mannosyltransferase 2)
- H2BC4 (H2B clustered histone 4)
- ABCB7 (ATP binding cassette subfamily B member 7)
- F3 (coagulation factor III, tissue factor)
- SLC8B1 (solute carrier family 8 member B1)
- ZNF7 (zinc finger protein 7)
- NCS1 (neuronal calcium sensor 1)
- GRAMD4 (GRAM domain containing 4)
- FLT4 (fms related receptor tyrosine kinase 4)
- SMA4
- RNF126P1 (ring finger protein 126 pseudogene 1)
- PADI1 (peptidyl arginine deiminase 1)
- TRMT2A (tRNA methyltransferase 2A)
- ZNF747 (zinc finger protein 747)
- PRPH (peripherin)
- SYCP2 (synaptonemal complex protein 2)
- FOSL1 (FOS like 1, AP-1 transcription factor subunit)
- ZNF219 (zinc finger protein 219)
- GNG4 (G protein subunit gamma 4)
- MAPKBP1 (mitogen-activated protein kinase binding protein 1)
- MUM1
- AHCTF1 (AT-hook containing transcription factor 1)
- RGS19 (regulator of G protein signaling 19)
- KLHL21 (kelch like family member 21)
- PLD3 (phospholipase D family member 3)
- FYCO1 (FYVE and coiled-coil domain autophagy adaptor 1)
- CROT (carnitine O-octanoyltransferase)
- ZNF770 (zinc finger protein 770)
- CRYZL1 (crystallin zeta like 1)
- FAM86C1P (family with sequence similarity 86 member C1, pseudogene)
- DNM1 (dynamin 1)
- DNMBP (dynamin binding protein)
- SLC17A5 (solute carrier family 17 member 5)
- ELOVL4 (ELOVL fatty acid elongase 4)
- GADD45G (growth arrest and DNA damage inducible gamma)
- LIN7B (lin-7 cell polarity scaffold B)
- RBM41 (RNA binding motif protein 41)
- NAV2 (neuron navigator 2)
- VCPIP1 (valosin containing protein interacting protein 1)
- LYPLA2P1 (LYPLA2 pseudogene 1)
- COX6A2 (cytochrome c oxidase subunit 6A2)
- MC1R (melanocortin 1 receptor)
- KLC2 (kinesin light chain 2)
- TUBGCP5 (tubulin gamma complex component 5)
- SIRT6 (sirtuin 6)
- CTSC (cathepsin C)
- VEGFC (vascular endothelial growth factor C)
- PLCXD1 (phosphatidylinositol specific phospholipase C X domain containing 1)
- TIMM10B (translocase of inner mitochondrial membrane 10B)
- ASPHD1 (aspartate beta-hydroxylase domain containing 1)
- FAAP24 (FA core complex associated protein 24)
- TOPORS (TOP1 binding arginine/serine rich protein, E3 ubiquitin ligase)
- CEMIP2 (cell migration inducing hyaluronidase 2)
- GLS2 (glutaminase 2)
- ETAA1 (ETAA1 activator of ATR kinase)
- CYP26A1 (cytochrome P450 family 26 subfamily A member 1)
- FGD6 (FYVE, RhoGEF and PH domain containing 6)
- SNX24 (sorting nexin 24)
- SLC38A10 (solute carrier family 38 member 10)
- PILRB (paired immunoglobin like type 2 receptor beta)
- MAP3K20 (mitogen-activated protein kinase kinase kinase 20)
